# 7d MEX

Organism: Rattus norvegicus
Source: Enrichr library TG GATES 2020
Set type: genes differentially expressed in rat or human cells and tissues after a compound
Resource: https://toxico.nibiohn.go.jp/english/

Genes (126):
- Retreg1 (reticulophagy regulator 1)
- Shcbp1 (SHC binding and spindle associated 1)
- Cxcl14 (C-X-C motif chemokine ligand 14)
- Bub1 (BUB1 mitotic checkpoint serine/threonine kinase)
- Slc34a2 (solute carrier family 34 member 2)
- IGHM
- Rasgef1b (RasGEF domain family, member 1B)
- Hnrnpa2b1 (heterogeneous nuclear ribonucleoprotein A2/B1)
- Col14a1 (collagen type XIV alpha 1 chain)
- Cacna1f (calcium voltage-gated channel subunit alpha1 F)
- Pggt1b (protein geranylgeranyltransferase type I subunit beta)
- Klrg1 (killer cell lectin like receptor G1)
- Eif4ebp3 (eukaryotic translation initiation factor 4E binding protein 3)
- Ifi27l2a (interferon, alpha-inducible protein 27 like 2A)
- Gpx2 (glutathione peroxidase 2)
- Mthfr (methylenetetrahydrofolate reductase)
- Nusap1 (nucleolar and spindle associated protein 1)
- Fabp5 (fatty acid binding protein 5)
- Ankrd33b (ankyrin repeat domain 33B)
- Nuf2 (NUF2 component of NDC80 kinetochore complex)
- Cyp1a2 (cytochrome P450, family 1, subfamily a, polypeptide 2)
- Pclaf (PCNA clamp associated factor)
- Ephb6 (Eph receptor B6)
- Mest (mesoderm specific transcript)
- Gpr146 (G protein-coupled receptor 146)
- Cdca8 (cell division cycle associated 8)
- Anxa2 (annexin A2)
- Racgap1 (Rac GTPase-activating protein 1)
- Obp3 (alpha-2u globulin PGCL4)
- Tsku (tsukushi, small leucine rich proteoglycan)
- Prc1 (protein regulator of cytokinesis 1)
- Serpina7 (serpin family A member 7)
- Kif18b (kinesin family member 18B)
- Ube2c (ubiquitin-conjugating enzyme E2C)
- Mgam (maltase-glucoamylase)
- Cdca3 (cell division cycle associated 3)
- Traf6 (TNF receptor associated factor 6)
- Lpin1 (lipin 1)
- Il6r (interleukin 6 receptor)
- Arhgap11a (Rho GTPase activating protein 11A)
- Zfp354a (zinc finger protein 354A)
- Ccnf (cyclin F)
- Sack1d (scaffolding CK1 anchoring protein D)
- Sema4a (semaphorin 4A)
- Wdr38 (WD repeat domain 38)
- Thoc2 (THO complex subunit 2)
- Tsx (testis specific X-linked gene)
- Elapor1 (endosome-lysosome associated apoptosis and autophagy regulator 1)
- Susd2 (sushi domain containing 2)
- Slc16a10 (solute carrier family 16 member 10)
- Slc25a45 (solute carrier family 25, member 45)
- Slc16a13 (solute carrier family 16, member 13)
- Gbp7 (guanylate binding protein 7)
- H2ax (H2A.X variant histone)
- GM4961
- Klf13 (KLF transcription factor 13)
- Spc24 (SPC24 component of NDC80 kinetochore complex)
- Ip6k2 (inositol hexakisphosphate kinase 2)
- Col1a1 (collagen type I alpha 1 chain)
- Cdkn3 (cyclin-dependent kinase inhibitor 3)
- Pbsn (probasin)
- Atg10 (autophagy related 10)
- Tenm2 (teneurin transmembrane protein 2)
- Cenpw (centromere protein W)
- Cdc20 (cell division cycle 20)
- Creld2 (CRELD disulfide isomerase 2)
- Per1 (period circadian regulator 1)
- Nfe2l2 (NFE2 like bZIP transcription factor 2)
- Ier5 (immediate early response 5)
- Il1b (interleukin 1 beta)
- Cebpb (CCAAT/enhancer binding protein beta)
- Pnpla3 (patatin like domain 3, 1-acylglycerol-3-phosphate O-acyltransferase)
- Igf2bp3 (insulin-like growth factor 2 mRNA binding protein 3)
- Cdkn2c (cyclin-dependent kinase inhibitor 2C)
- Col1a2 (collagen type I alpha 2 chain)
- Irf2bp2 (interferon regulatory factor 2 binding protein 2)
- Trim47 (tripartite motif-containing 47)
- Mpzl2 (myelin protein zero-like 2)
- Nr0b2 (nuclear receptor subfamily 0, group B, member 2)
- Gpt (glutamic--pyruvic transaminase)
- Prps2 (phosphoribosyl pyrophosphate synthetase 2)
- Dock6 (dedicator of cytokinesis 6)
- Pole2 (DNA polymerase epsilon 2, accessory subunit)
- Cyp1a1 (cytochrome P450, family 1, subfamily a, polypeptide 1)
- Tcf19 (transcription factor 19)
- Plekhb1 (pleckstrin homology domain containing B1)
- Ect2 (epithelial cell transforming 2)
- Hyls1 (HYLS1, centriolar and ciliogenesis associated)
- Sec63 (SEC63 protein translocation regulator)
- Paip1 (poly(A) binding protein interacting protein 1)
- Abcb9 (ATP binding cassette subfamily B member 9)
- St6galnac2 (ST6 N-acetylgalactosaminide alpha-2,6-sialyltransferase 2)
- Enpp5 (ectonucleotide pyrophosphatase/phosphodiesterase family member 5)
- Mki67 (marker of proliferation Ki-67)
- Fads2 (fatty acid desaturase 2)
- Tom1l2 (target of myb1 like 2 membrane trafficking protein)
- Tsc22d3 (TSC22 domain family, member 3)
- Mfsd2a (MFSD2 lysolipid transporter A, lysophospholipid)
- Ccna2 (cyclin A2)
- Axin2 (axin 2)
- Ccnb1 (cyclin B1)
- Proser2 (proline and serine rich 2)
- Ezh2 (enhancer of zeste 2 polycomb repressive complex 2 subunit)
- Rapgef4 (Rap guanine nucleotide exchange factor 4)
- Pttg1 (PTTG1 regulator of sister chromatid separation, securin)
- Mab21l3 (mab-21 like 3)
- Mid1ip1 (MID1 interacting protein 1)
- Nr1d2 (nuclear receptor subfamily 1, group D, member 2)
- Spc25 (SPC25 component of NDC80 kinetochore complex)
- Fam167b (family with sequence similarity 167, member B)
- Kif11 (kinesin family member 11)
- Aplp1 (amyloid beta precursor like protein 1)
- Cenpt (centromere protein T)
- Ihh (Indian hedgehog signaling molecule)
- Sgf29 (SAGA complex associated factor 29)
- Noct (nocturnin)
- Gpcpd1 (glycerophosphocholine phosphodiesterase 1)
- Ccnb2 (cyclin B2)
- Ugt2b1 (UDP glucuronosyltransferase 2 family, polypeptide B1)
- Prim1 (DNA primase subunit 1)
- Pabpc1l2a (poly(A) binding protein, cytoplasmic 1-like 2A)
- LOC102547700 (uncharacterized LOC102547700)
- Hmmr (hyaluronan-mediated motility receptor)
- Ift74 (intraflagellar transport 74)
- Scn1b (sodium voltage-gated channel beta subunit 1)
- Zfp189 (zinc finger protein 189)
